Organism: Homo sapiens
Source: Enrichr library L1000 Kinase and GPCR Perturbations
Set type: genes differentially expressed after knockdown, knockout, mutation or overexpression of the named gene
Resource: https://clue.io/

Up-regulated or higher (300):
AAMDC, ABCD2, ABL2, ACOXL, ACR, ACSBG1, ADAM30, ADAMTS8, ADRA1A, ADRB2, AGAP2, AGFG2, ANKMY1, ANKRD26, AOC2, APC2, ARHGAP33, ARHGEF12, ASB4, ATP8B3, BAIAP2, BAZ1B, BAZ2A, BCAP29, BTN2A1,
C5AR2, CACNA1E, CAMK4, CATSPERG, CCT8L2, CDH8, CDK20, CDKN2A-AS1, CEACAM3, CEP104, CERNA1, CFAP43, CFAP46, CHRNA10, CHRNA4, CIDEA, CLTC, CMA1, CNGB1, CNKSR2, CNOT4, COL19A1, COLQ, CRYGA, CSF2,
CSPP1, CTAGE11P, CYLD, DCAF13, DDR1-DT, DEFB126, DICER1, DISC1, DKFZP434C153, DLEC1, DLX6, DNM2, DOC2A, DTX3, DUSP21, DYRK1B, EFNA2, EIF3A, ELL, ERC1, ERICH1, ERMAP, ETV2, EXOC6B, EYA3,
FAF2, FAM182A, FAM224A, FAM90A1, FEM1B, FGF18, FKBP4, FLJ13224, FNDC11, FOS, FOXP3, FRMD4B, FXYD7, GIP, GNAT1, GOLGA8G, GP5, GPR173, GPR37L1, GPR39, GPR63, GPR68, GPR75, GRIK4, GTPBP10,
GUCY2F, H2BC11, H4C2, HAPLN2, HCN2, HERC4, HIVEP2, HOXB8, HRH3, HS6ST1, HTR2C, HTR3B, HTR4, HTR7P1, IDUA, IFT56, IL10, IL25, INTS3, IQCH, IQSEC3, IRF2, KCNIP2, KCNJ4, KISS1,
KLF17P1, KLHL35, KMT2D, LATS1, LCOR, LILRP2, LIPE, LLPH, LOC100093698, LOC100130354, LOC100507164, LOC647070, LYRM9, MAG, MAGEC1, MAGEC2, MAGEC3, MAN1A2, MAP7D3, MAPRE3, MAST3, MAU2, MKRN7P, MLL4, MLLT1,
MLNR, MMP1, MMP25, MPL, MRPL41, MSI1, MTMR7, MUSK, MYCNOS, MYL5, NEK1, NFKB2, NIPAL3, NLGN3, NOL10, NOVA2, NPY2R, NRF1, NSUN7, NXPH4, OMP, OPRL1, OR10H2, OR1E1, OR2B2,
OR7E19P, OTOF, OXT, PACC1, PADI4, PARD6B, PARP16, PAX8, PCDHA3, PCDHGC3, PDE6A, PDE7B, PDGFA, PDGFB, PDPK1, PDX1, PDZD7, PHF2, PHF3, PIAS1, PIAS2, PIBF1, PIGF, PKN2, PKNOX1,
PLEKHG3, POU3F1, POU3F3, PPP1R2C, PPP4R2, PPP4R3B, PRAF2, PREX2, PRKCG, PRO2012, PRPF38B, PRRG3, PTPN1, PVR, PVT1, QPCTL, RARG, RASSF8, RBM25, RBMXL2, RFX3, RGS14, ROBO4, RPS6KB1, RS1,
S100A5, SAA3P, SCAND2P, SCAPER, SCN2B, SCN5A, SCRN1, SEC14L1, SEMA7A, SETD2, SFSWAP, SIKE1, SLC25A30, SLC6A5, SMG7-AS1, SNTB2, SOCS3, SOS1, SOX14, SPEF1, SRPK2, STK3, STX6, STXBP3, SYF2,
SYT5, TACR1, TAF1, TAF13, TAF1B, TAL1, TANC2, TAOK2, TAS2R14, TBX1, TBX2, TCP10L, TCP10L3, TECTA, TEKT2, TIGD6, TMC7, TMPRSS15, TNFRSF10D, TNP2, TNPO2, TNXB, TPR, TRBV10-2, TREH,
TRIP11, TSKS, TUT1, UBASH3A, UBC, UBE2W, UBE3A, UTF1, VPS13B, WIZ, WNT16, WNT2B, XIAP, ZCCHC14, ZHX3, ZKSCAN5, ZMYM6, ZNF197, ZNF235, ZNF276, ZNF343, ZNF473, ZNF614, ZNF771, ZNF79

Down-regulated or lower (300):
ABCG4, ACKR5, ACOT11, ACTG1, ADAM12, ADAMTS13, AKAP5, AKAP6, APEX1, APEX2, ARFGAP1, ARHGAP1, ARL1, ASMT, ASMTL-AS1, ATF7IP, ATP1B4, ATP6V0A2, AVPR1B, AZGP1P1, B4GALT2, BARX2, BFSP2, BIN3-IT1, BMP8A,
BRD7P3, BUB1, CA10, CACFD1, CAPN11, CBLN1, CCHCR1, CDC25A, CDKL5, CENPF, CENPM, CHIA, CIAO1, CLASP1, CLCN1, CLCNKB, CNOT9, COX10, CRACDL, CRNN, CWF19L1, CYLC1, CZIB, DCAF11, DCC,
DDX18, DDX28, DDX31, DDX51, DOK3, DOLPP1, DTX2P1-UPK3BP1-PMS2P11, DYM, E2F1, E2F4, EEF1A1, EMD, ERCC6L, EXOG, EXOSC2, FAABTP, FAM106A, FAM66D, FAM76A, FANCA, FASTKD4, FBXL15, FBXO40, FDPS, FEN1,
FGF23, FLCN, FLJ20712, FMNL1, FOXE3, FRMD8, GDAP1L1, GFER, GLRA1, GMPPB, GOSR2, GPLD1, GRIA4, GRIN2C, GRK2, GRM2, GRN, GRTP1, GTSE1, GUCA1B, H2AP, HAAO, HDAC11, HIVEP3, HMGN1,
HNMT, HPS6, HRC, HSD17B10, HUWE1, IDH3G, IFT122, IL17RC, IL1RN, IRGC, IST1, JMJD4, JTB, KCNAB3, KCTD2, KDELR2, KDM4A, KIAA0408, KIF26B, KLF8, KLK13, KRT19P2, KRT33A, KRT36, KRT84,
KRTAP5-8, KSR1, L2HGDH, LAMA1, LIG3, LILRA6, LIMK1, LINC01711, LOC100130741, LOC100294145, LOC729164, LRCH1, LRTM1, LUZP2, LYZL6, MAS1, MBD2, MED25, MGAT4C, MIA2, MIR600HG, MPP3, MRPL3, MRTFA, MTHFD2,
MTMR8, MTNR1B, MVK, MYEF2, MYH15, MYT1, NCAPH2, NCLN, NCR1, NDST4, NDUFAF7, NEUROD4, NLE1, NMRK2, NOL12, NPFFR1, NRL, NRXN1, NUDT7, OCLM, OGG1, OR1G1, OR2S2, OR3A2, OR3A3,
OR52A1, OR7C2, OSBPL10, OTUD7B, P2RX7, PADI1, PAX1, PAX9, PCDHA2, PDHA1, PDPR, PEX16, PFN1, PGAM1, PGP, PHC3, PIGQ, PLA2G2E, PLA2G3, POLDIP3, POMT2, POP7, POU6F1, PPFIBP2, PPIA,
PPP1R3A, PRDM11, PRLH, PSG9, PSMC3IP, PTPN18, PTPRJ, PWAR5, PYGO1, QTMAN, RBFA, RBP3, RCC1L, REEP2, REEP4, REPS1, RHBDL1, RHOD, RMND5B, RNF126P1, RNF185, RPL10, RPL18, RPL3, RPL35A,
RPL7A, RPS12, RPS2, RPS29, RPS3A, RPS6, RXFP3, SARDH, SCIN, SCLY, SCNN1G, SDC1, SEC22A, SELL, SHANK2, SHBG, SHMT1, SIGLEC7, SIM1, SIRT6, SLC19A1, SLC2A6, SLC49A3, SLC4A5, SLC66A3,
SMPD2, SNRNP200, SREBF2, SSTR1, STUB1, SURF1, SYDE1, SYN3, TBC1D30, TBL3, TEDC2, TEFM, TEX14, TEX41, TFEB, THAP9, THOC5, THTPA, TIMELESS, TIMM50, TMEM11, TMLHE, TMPRSS5, TOE1, TOP3A,
TOP3B, TRIM14, TRMT9B, TROAP, TRPC3, TSPAN9, TSR1, TUB, UBE2D4, ULBP1, USH2A, USP22, VAT1, VEZT, VIPR2, WDR62, WRAP53, XKR8, XRCC6, ZFR2, ZIC3, ZIC4, ZNF142, ZNF696, ZNF821

Gene list: TBXA2R knockdown 96h HEPG2
